Organism: Homo sapiens
Source: Harmonizome dataset Tahoe Therapeutics Tahoe 100M Perturbation Atlas
Set type: drug perturbation
Association: gene-drug perturbation associations by differential expression of gene following drug perturbation
Measurement: gene expression by RNA-seq

Increased expression (100):
- DHRS9 (dehydrogenase/reductase 9)
- RABGEF1 (RAB guanine nucleotide exchange factor 1)
- KLK10 (kallikrein related peptidase 10)
- FTL (ferritin light chain)
- TPT1 (tumor protein, translationally-controlled 1)
- MXD1 (MAX dimerization protein 1)
- RPS2 (ribosomal protein S2)
- LAMB3 (laminin subunit beta 3)
- F3 (coagulation factor III, tissue factor)
- CALM2 (calmodulin 2)
- RPS6 (ribosomal protein S6)
- MBOAT2 (membrane bound glycerophospholipid O-acyltransferase 2)
- SMC3 (structural maintenance of chromosomes 3)
- HSP90AA1 (heat shock protein 90 alpha family class A member 1)
- SACK1A (scaffolding CK1 anchoring protein A)
- FTH1 (ferritin heavy chain 1)
- CLMP (CXADR like cell adhesion molecule)
- PPARD (peroxisome proliferator activated receptor delta)
- ZSWIM6 (zinc finger SWIM-type containing 6)
- BAIAP2L1 (BAR/IMD domain containing adaptor protein 2 like 1)
- WSB1 (WD repeat and SOCS box containing 1)
- RPL35A (ribosomal protein L35a)
- CEACAM5 (CEA cell adhesion molecule 5)
- TRA2A (transformer 2 alpha homolog)
- CD55 (CD55 molecule (Cromer blood group))
- RAB7A (RAB7A, member RAS oncogene family)
- HMGA1 (high mobility group AT-hook 1)
- COPA (coat protein complex I subunit alpha)
- HERC4 (HECT and RLD domain containing E3 ubiquitin protein ligase 4)
- GBE1 (1,4-alpha-glucan branching enzyme 1)
- RAB1A (RAB1A, member RAS oncogene family)
- UPP1 (uridine phosphorylase 1)
- TMBIM1 (transmembrane BAX inhibitor motif containing 1)
- INPP4B (inositol polyphosphate-4-phosphatase type II B)
- TTC3 (tetratricopeptide repeat domain 3)
- ZHX2 (zinc fingers and homeoboxes 2)
- TAX1BP1 (Tax1 binding protein 1)
- FUT8 (fucosyltransferase 8)
- EGR1 (early growth response 1)
- RPL38 (ribosomal protein L38)
- ZC3H3 (zinc finger CCCH-type containing 3)
- MCU (mitochondrial calcium uniporter)
- ABHD3 (abhydrolase domain containing 3, phospholipase)
- GFPT1 (glutamine--fructose-6-phosphate transaminase 1)
- RCOR1 (REST corepressor 1)
- PSMA7 (proteasome 20S subunit alpha 7)
- INTS6 (integrator complex subunit 6)
- UBE2B (ubiquitin conjugating enzyme E2 B)
- SMNDC1 (survival motor neuron domain containing 1)
- MAP1LC3B (microtubule associated protein 1 light chain 3 beta)
- SEC24A (SEC24 homolog A, COPII component)
- DNAJA1 (DnaJ heat shock protein family (Hsp40) member A1)
- ZNF706 (zinc finger protein 706)
- MAP4K4 (mitogen-activated protein kinase kinase kinase kinase 4)
- FOSL1 (FOS like 1, AP-1 transcription factor subunit)
- RBM39 (RNA binding motif protein 39)
- FXR1 (FMR1 autosomal homolog 1)
- DENND2C (DENN domain containing 2C)
- MTDH (metadherin)
- CCNL1 (cyclin L1)
- MORF4L2 (mortality factor 4 like 2)
- NOP58 (NOP58 ribonucleoprotein)
- APBB2 (amyloid beta precursor protein binding family B member 2)
- SLK (STE20 like kinase)
- INPP5D (inositol polyphosphate-5-phosphatase D)
- HM13 (histocompatibility minor 13)
- RPL37A (ribosomal protein L37a)
- JARID2 (jumonji and AT-rich interaction domain containing 2)
- AK1 (adenylate kinase 1)
- PRR13 (proline rich 13)
- EIF5B (eukaryotic translation initiation factor 5B)
- SMURF1 (SMAD specific E3 ubiquitin protein ligase 1)
- SF3B1 (splicing factor 3b subunit 1)
- PRKCI (protein kinase C iota)
- GNB1 (G protein subunit beta 1)
- PPDPF (pancreatic progenitor cell differentiation and proliferation factor)
- GCNT3 (glucosaminyl (N-acetyl) transferase 3, mucin type)
- SPAG9 (sperm associated antigen 9)
- SEMA3B (semaphorin 3B)
- SDC1 (syndecan 1)
- ZCCHC7 (zinc finger CCHC-type containing 7)
- GOLGB1 (golgin B1)
- ACTG1 (actin gamma 1)
- TGFA (transforming growth factor alpha)
- TIMP1 (TIMP metallopeptidase inhibitor 1)
- BMAL2 (basic helix-loop-helix ARNT like 2)
- HSPA9 (heat shock protein family A (Hsp70) member 9)
- CLINT1 (clathrin interactor 1)
- CNOT2 (CCR4-NOT transcription complex subunit 2)
- UBQLN1 (ubiquilin 1)
- PTMA (prothymosin alpha)
- ZNF83 (zinc finger protein 83)
- PGM3 (phosphoglucomutase 3)
- RPL31 (ribosomal protein L31)
- WAC (WW domain containing adaptor with coiled-coil)
- PDXDC1 (pyridoxal dependent decarboxylase domain containing 1)
- UBAP2 (ubiquitin associated protein 2)
- NXN (nucleoredoxin)
- BZW1 (basic leucine zipper and W2 domains 1)
- SLMAP (sarcolemma associated protein)

Decreased expression (100):
UBC, AHNAK, FLNB, TMSB10, VIM, GAPDH, ITGA6, ARPC1B, SMAD3, EGFR, ITGA2, ASPH, S100A10, DOCK5, SDC4, LDHA, LOC112694756, EFNA5, RPS27A, GPRC5A, PSD3, EMP1, EZR, SLC38A2, UACA,
NDRG1, MYOF, EEF2, KRT8, ENO1, HSP90AB1, PCBP2, KLF6, PABPC1, ITGB4, APLP2, SPTBN1, ETS1, ARL6IP1, FOXO1, TM4SF1, RTN4, ARHGAP42, ANXA2, PTPRR, HSPA5, OGA, ACTN4, TSC22D2, DCBLD2,
MYL6, YWHAZ, DSCAM, MYH9, FNDC3B, CTNNA1, S100A6, CORO1C, ARHGAP5, ASAP2, PHLDA1, VCL, FAT1, PLEC, CDH17, AGAP1, ARHGAP29, EIF4A1, FGD6, NEK7, MED13L, RPL23, TNFRSF6B, TBC1D8, JUN,
CAPN2, VCAN, ASAP1, PAN3, RAD21, CAB39, KLF7, PKM, GRB10, PERP, DUSP6, ANO6, ROCK2, TNFRSF10B, ZEB1, MARCKS, STK39, TGM2, RHPN2, MBNL1, APAF1, FHL2, PRELID2, WWC1, PALM2AKAP2

Gene set: Fingolimod (hydrochloride)_AsPC-1
Fingolimod (hydrochloride) perturbation in AsPC-1 cell line (Tahoe Therapeutics)
